Triclosan_NCI-H596
Homo sapiens, Harmonizome dataset Tahoe Therapeutics Tahoe 100M Perturbation Atlas

Triclosan perturbation in NCI-H596 cell line (Tahoe Therapeutics)

Set type: drug perturbation
Association: gene-drug perturbation associations by differential expression of gene following drug perturbation
Measurement: gene expression by RNA-seq

Increased expression (86):
ZC3HAV1, PLOD2, EXT1, TPT1, SERPINE1, NDRG1, HSP90AA1, ASPH, MT2A, HSP90AB1, RABGEF1, NAP1L1, HLA-B, PRRC2C, PDE4D, CTNNB1, KMT2C, PTK2, FTL, HSP90B1, B2M, ITGB1, GOLGB1, ZSWIM6, NABP1,
SLC38A1, UBR5, YAP1, ARID4B, PKM, KIF5B, HSPA5, PTPRG, ZNF292, ITGA2, SAMD4A, TAS2R14, AGAP1, GBE1, ZBTB20, RORA, GPC6, NKD1, GOLGA4, USP34, DST, PTMA, RIGI, HERC4, AKAP9,
ANKRD17, ZNF608, MYO1E, IGFBP3, PEG10, PDLIM5, NAMPT, MAML3, CD44, FLNB, NFAT5, ITPR2, JMJD1C, AKAP12, PRELID2, ARRDC3, SLC38A2, HIVEP2, GPHN, ANXA2, MYCBP2, SLC2A3, COL5A2, PDE10A, CAMKMT,
BTAF1, P4HB, ESYT2, ROBO2, RNF213, RUNX1, NF1, ZFAND3, LMO7, CADM2, ERRFI1

Decreased expression (79):
- ARID2 (AT-rich interaction domain 2)
- EGFR (epidermal growth factor receptor)
- PSD3 (pleckstrin and Sec7 domain containing 3)
- MMAB (metabolism of cobalamin associated B)
- ATP2B1 (ATPase plasma membrane Ca2+ transporting 1)
- RBPJ (recombination signal binding protein for immunoglobulin kappa J region)
- ITGA6 (integrin subunit alpha 6)
- COL6A3 (collagen type VI alpha 3 chain)
- THSD4 (thrombospondin type 1 domain containing 4)
- LIMS1 (LIM zinc finger domain containing 1)
- PITPNC1 (phosphatidylinositol transfer protein cytoplasmic 1)
- FNDC3B (fibronectin type III domain containing 3B)
- KCNQ5 (potassium voltage-gated channel subfamily Q member 5)
- ATP11A (ATPase phospholipid transporting 11A)
- UBE2E2 (ubiquitin conjugating enzyme E2 E2)
- SLTM (SAFB like transcription modulator)
- ANKHD1 (ankyrin repeat and KH domain containing 1)
- WDFY3 (WD repeat and FYVE domain containing 3)
- PRKCA (protein kinase C alpha)
- DSCAM (DS cell adhesion molecule)
- EFNA5 (ephrin A5)
- PDE3A (phosphodiesterase 3A)
- KANSL1 (KAT8 regulatory NSL complex subunit 1)
- CNKSR3 (CNKSR family member 3)
- NOP58 (NOP58 ribonucleoprotein)
- NALF1 (NALCN channel auxiliary factor 1)
- CUX1 (cut like homeobox 1)
- GAPDH (glyceraldehyde-3-phosphate dehydrogenase)
- ITGAV (integrin subunit alpha V)
- DPP10 (dipeptidyl peptidase like 10)
- CXCL8 (C-X-C motif chemokine ligand 8)
- HNRNPA2B1 (heterogeneous nuclear ribonucleoprotein A2/B1)
- ANKRD12 (ankyrin repeat domain 12)
- HMGA2 (high mobility group AT-hook 2)
- ADAMTS6 (ADAM metallopeptidase with thrombospondin type 1 motif 6)
- ANKRD28 (ankyrin repeat domain 28)
- SBF2 (SET binding factor 2)
- LPP (LIM domain containing preferred translocation partner in lipoma)
- INHBA (inhibin subunit beta A)
- TRIO (trio Rho guanine nucleotide exchange factor)
- WSB1 (WD repeat and SOCS box containing 1)
- PABPC1 (poly(A) binding protein cytoplasmic 1)
- DLG1 (discs large MAGUK scaffold protein 1)
- VIM (vimentin)
- ANO6 (anoctamin 6)
- CD55 (CD55 molecule (Cromer blood group))
- VCL (vinculin)
- SGIP1 (SH3GL interacting endocytic adaptor 1)
- KTN1 (kinectin 1)
- SMYD3 (SET and MYND domain containing 3)
- HNRNPC (heterogeneous nuclear ribonucleoprotein C)
- ERO1A (endoplasmic reticulum oxidoreductase 1 alpha)
- PTPRM (protein tyrosine phosphatase receptor type M)
- MED13L (mediator complex subunit 13L)
- DOCK5 (dedicator of cytokinesis 5)
- CDH13 (cadherin 13)
- MACF1 (microtubule actin crosslinking factor 1)
- ENO1 (enolase 1)
- COL6A1 (collagen type VI alpha 1 chain)
- MAML2 (mastermind like transcriptional coactivator 2)
- ARHGAP12 (Rho GTPase activating protein 12)
- PARD3 (par-3 family cell polarity regulator)
- DOCK4 (dedicator of cytokinesis 4)
- REV3L (REV3 like, DNA directed polymerase zeta catalytic subunit)
- RPS6 (ribosomal protein S6)
- ATXN1 (ataxin 1)
- TMSB10 (thymosin beta 10)
- NR3C1 (nuclear receptor subfamily 3 group C member 1)
- TBC1D22A (TBC1 domain family member 22A)
- MBD5 (methyl-CpG binding domain protein 5)
- RBM39 (RNA binding motif protein 39)
- FOXP1 (forkhead box P1)
- FN1 (fibronectin 1)
- JARID2 (jumonji and AT-rich interaction domain containing 2)
- SEMA3D (semaphorin 3D)
- IMMP2L (inner mitochondrial membrane peptidase subunit 2)
- CCNI (cyclin I)
- MYOF (myoferlin)
- MAP4K4 (mitogen-activated protein kinase kinase kinase kinase 4)
